# CPC006 HCT116 6H-vorinostat-10.0

Organism: Homo sapiens
Source: Enrichr library LINCS L1000 Chem Pert
Set type: genes differentially expressed after treatment with a drug or compound
Resource: https://clue.io/

Up-regulated or higher (116):
- ACKR4 (atypical chemokine receptor 4)
- ADAM10 (ADAM metallopeptidase domain 10)
- ADCK2 (aarF domain containing kinase 2)
- ALAS1 (5'-aminolevulinate synthase 1)
- ALDH1A3 (aldehyde dehydrogenase 1 family member A3)
- AOX1 (aldehyde oxidase 1)
- APEH (acylaminoacyl-peptide hydrolase)
- APLNR (apelin receptor)
- APLP1 (amyloid beta precursor like protein 1)
- APMAP (adipocyte plasma membrane associated protein)
- APOE (apolipoprotein E)
- APOF (apolipoprotein F)
- ARHGAP35 (Rho GTPase activating protein 35)
- ARL4C (ARF like GTPase 4C)
- ASGR2 (asialoglycoprotein receptor 2)
- ASPH (aspartate beta-hydroxylase)
- ATP6V1D (ATPase H+ transporting V1 subunit D)
- ATP6V1F (ATPase H+ transporting V1 subunit F)
- ATXN7L1 (ataxin 7 like 1)
- BABAM2 (BRISC and BRCA1 A complex member 2)
- BBIP1 (BBSome interacting protein 1)
- BCLAF1 (BCL2 associated transcription factor 1)
- BIRC2 (baculoviral IAP repeat containing 2)
- BMP15 (bone morphogenetic protein 15)
- BTBD7 (BTB domain containing 7)
- C10orf95 (chromosome 10 open reading frame 95)
- CA12 (carbonic anhydrase 12)
- CALCRL (calcitonin receptor like receptor)
- CAPN9 (calpain 9)
- CASQ2 (calsequestrin 2)
- CCDC144A (coiled-coil domain containing 144A)
- CCNA1 (cyclin A1)
- CD40 (CD40 molecule)
- CD44 (CD44 molecule (IN blood group))
- CDC14B (cell division cycle 14B)
- CEP104 (centrosomal protein 104)
- CEP68 (centrosomal protein 68)
- CEP72 (centrosomal protein 72)
- CIB2 (calcium and integrin binding family member 2)
- CLCN7 (Cl-/H+ antiporter 7)
- CLU (clusterin)
- COL18A1 (collagen type XVIII alpha 1 chain)
- COPZ2 (coat protein complex I subunit zeta 2)
- CTBP2 (C-terminal binding protein 2)
- CTNNA1 (catenin alpha 1)
- CTSS (cathepsin S)
- CYP2J2 (cytochrome P450 family 2 subfamily J member 2)
- DAG1 (dystroglycan 1)
- DDX52 (DExD-box helicase 52)
- DECR2 (2,4-dienoyl-CoA reductase 2)
- DHRS12 (dehydrogenase/reductase 12)
- DICER1 (dicer 1, ribonuclease III)
- DKFZP434A062 (uncharacterized LOC26102)
- DMTN (dematin actin binding protein)
- DR1 (down-regulator of transcription 1)
- DSG2 (desmoglein 2)
- DUSP1 (dual specificity phosphatase 1)
- EDNRA (endothelin receptor type A)
- EIF2D (eukaryotic translation initiation factor 2D)
- ENPP1 (ectonucleotide pyrophosphatase/phosphodiesterase 1)
- ENSA (endosulfine alpha)
- EPHA3 (EPH receptor A3)
- EXOC7 (exocyst complex component 7)
- FICD (FIC domain protein adenylyltransferase)
- GADD45A (growth arrest and DNA damage inducible alpha)
- GHR (growth hormone receptor)
- GNAI2 (G protein subunit alpha i2)
- GNAI3 (G protein subunit alpha i3)
- GOLGA1 (golgin A1)
- GRIP2 (glutamate receptor interacting protein 2)
- GRM1 (glutamate metabotropic receptor 1)
- GRTP1 (growth hormone regulated TBC protein 1)
- GTF2H3 (general transcription factor IIH subunit 3)
- HLA-DRA (major histocompatibility complex, class II, DR alpha)
- HNRNPL (heterogeneous nuclear ribonucleoprotein L)
- HRH4 (histamine receptor H4)
- IFT122 (intraflagellar transport 122)
- IGFBP1 (insulin like growth factor binding protein 1)
- IGFBP2 (insulin like growth factor binding protein 2)
- ISG20L2 (interferon stimulated exonuclease gene 20 like 2)
- ISOC1 (isochorismatase domain containing 1)
- KCNH6 (potassium voltage-gated channel subfamily H member 6)
- KCNK1 (potassium two pore domain channel subfamily K member 1)
- KIF5C (kinesin family member 5C)
- LAMA3 (laminin subunit alpha 3)
- LINC03124 (long independently transcribed non-coding RNA 3124)
- MAP3K4 (mitogen-activated protein kinase kinase kinase 4)
- MCOLN1 (mucolipin TRP cation channel 1)
- MIA2 (MIA SH3 domain ER export factor 2)
- MTF2 (metal response element binding transcription factor 2)
- NEUROG3 (neurogenin 3)
- NFIB (nuclear factor I B)
- NOL3 (nucleolar protein 3)
- NRG1 (neuregulin 1)
- NRXN2 (neurexin 2)
- NUDCD3 (NudC domain containing 3)
- ORC1 (origin recognition complex subunit 1)
- PACSIN3 (protein kinase C and casein kinase substrate in neurons 3)
- PIGB (phosphatidylinositol glycan anchor biosynthesis class B)
- PLEKHM1 (pleckstrin homology and RUN domain containing M1)
- PLS1 (plastin 1)
- PPIG (peptidylprolyl isomerase G)
- PPP6R1 (protein phosphatase 6 regulatory subunit 1)
- PROS1 (protein S)
- PRY (PTPN13 like Y-linked)
- RAB3GAP2 (RAB3 GTPase activating non-catalytic protein subunit 2)
- RASA1 (RAS p21 protein activator 1)
- RETREG2 (reticulophagy regulator family member 2)
- SDHB (succinate dehydrogenase complex iron sulfur subunit B)
- SLC17A7 (solute carrier family 17 member 7)
- SLC25A5 (solute carrier family 25 member 5)
- TAF7L (TATA-box binding protein associated factor 7 like)
- TCF20 (transcription factor 20)
- TEDC2 (tubulin epsilon and delta complex 2)
- VCAM1 (vascular cell adhesion molecule 1)
- ZNF91 (zinc finger protein 91)

Down-regulated or lower (89):
BHLHE40 ATP6V1C1 KHDC4 ASIC2 KCNK15 C2CD2 AKR1A1 CCHCR1 OPLAH KAT8 NOC2L SH3BP5 ARID4B CHRNA5 LPGAT1 YKT6 TOP2A CSN1S1 EPO NRP2 CHD3 SMNDC1 ADM PDIA3 NUS1P3
TMCO1 GRAMD1B AASDHPPT DBP JPT2 HLA-DMA CYTH2 PLA2G2E HLA-DRA COPZ1 PTPRK CALY UBE2L6 BBIP1 ZNF148 CAPZB SGF29 IPPK RPAP1 DCAF8 CLIP1 HFE METRN GPR137 RECK
ACTR2 BAHCC1 ALX3 BOP1 PSMD2 ABCA2 NIPSNAP1 REEP5 ARHGAP25 OXA1L IPO9 ACVR1 DNM2 AIMP2 AASS GART GABRR2 CSN2 FDFT1 B4GALT4 RAC2 CASP3 GPATCH1 RUVBL1 CISD1
FNBP1 TCERG1 MTCL1 RFX5 DAB2 TM4SF1 ASGR1 MLEC DMAC2L KBTBD2 CTRL MAPKAPK2 DYRK1B LSR
